gambogic-acid
Homo sapiens, Harmonizome dataset LINCS L1000 CMAP Chemical Perturbation Consensus Signatures

Set type: small molecule perturbation
Association: gene-small molecule associations by differential expression of gene following small molecule perturbation
Measurement: gene expression by L1000 assay

Increased expression (2):
- HSPA1A (heat shock protein family A (Hsp70) member 1A)
- HMOX1 (heme oxygenase 1)
